Gene set: CPC008 A375 24H-mls-0437633.0003-10.0
Species: Homo sapiens
Database: Enrichr library LINCS L1000 Chem Pert
Set type: genes differentially expressed after treatment with a drug or compound
Resource: https://clue.io/

Up-regulated or higher (53):
- ACSF2 (acyl-CoA synthetase family member 2)
- ADRA1A (adrenoceptor alpha 1A)
- ALDH1A3 (aldehyde dehydrogenase 1 family member A3)
- ARHGAP35 (Rho GTPase activating protein 35)
- ARHGEF10 (Rho guanine nucleotide exchange factor 10)
- ART3 (ADP-ribosyltransferase 3 (inactive))
- ASAP2 (ArfGAP with SH3 domain, ankyrin repeat and PH domain 2)
- ASXL2 (ASXL transcriptional regulator 2)
- ATXN2L (ataxin 2 like)
- AURKA (aurora kinase A)
- BNC2 (basonuclin zinc finger protein 2)
- C1orf56 (chromosome 1 open reading frame 56)
- C1QL1 (complement C1q like 1)
- CAND1 (cullin associated and neddylation dissociated 1)
- CAPZA2 (capping actin protein of muscle Z-line subunit alpha 2)
- CCNF (cyclin F)
- CEP104 (centrosomal protein 104)
- CLN8 (CLN8 transmembrane ER and ERGIC protein)
- DECR2 (2,4-dienoyl-CoA reductase 2)
- DIPK2B (divergent protein kinase domain 2B)
- DNASE1L1 (deoxyribonuclease 1 like 1)
- EIF4E (eukaryotic translation initiation factor 4E)
- FBLN2 (fibulin 2)
- FOXM1 (forkhead box M1)
- FSD1 (fibronectin type III and SPRY domain containing 1)
- GAS2 (growth arrest specific 2)
- IL13RA1 (interleukin 13 receptor subunit alpha 1)
- IL16 (interleukin 16)
- ITIH4 (inter-alpha-trypsin inhibitor heavy chain 4)
- KCNF1 (potassium voltage-gated channel modifier subfamily F member 1)
- KCNJ12 (potassium inwardly rectifying channel subfamily J member 12)
- KIF15 (kinesin family member 15)
- KIRREL1 (kirre like nephrin family adhesion molecule 1)
- LOX (lysyl oxidase)
- LPGAT1 (lysophosphatidylglycerol acyltransferase 1)
- MBNL1 (muscleblind like splicing regulator 1)
- NOL7 (nucleolar protein 7)
- NPM1 (nucleophosmin 1)
- NRG1 (neuregulin 1)
- NRIP3 (nuclear receptor interacting protein 3)
- OTOF (otoferlin)
- POU3F2 (POU class 3 homeobox 2)
- PPAN (peter pan homolog)
- PPP6R1 (protein phosphatase 6 regulatory subunit 1)
- RAB27A (RAB27A, member RAS oncogene family)
- RBMX (RNA binding motif protein X-linked)
- SIGLEC8 (sialic acid binding Ig like lectin 8)
- TANK (TRAF family member associated NFKB activator)
- TGM2 (transglutaminase 2)
- USP6NL (USP6 N-terminal like)
- WASHC3 (WASH complex subunit 3)
- ZNF83 (zinc finger protein 83)
- ZNF91 (zinc finger protein 91)

Down-regulated or lower (123):
ABCC8, ABCG1, ABR, ACAT2, ACRV1, ADM, AGPAT1, AIP, ALOX5AP, ALOXE3, AP1S2, APOOL, ARHGEF18, ARL4C, ASIC2, ATP2B1, ATP9A, ATPAF2, AUP1, BCL2, BCL6, BHMT2, BTD, BTN2A1, CA5BP1,
CACNB2, CASKIN2, CASP1, CCDC25, CCHCR1, CCNL1, CCT8L2, CCZ1, CD33, CDH2, CDH9, CDK10, CERS4, CHEK1, CISD1, CLCN6, CLDN18, COASY, COPE, COPS7B, COPS8, COQ8A, CORO1A, CPNE3, CXCR3,
CYB5B, CYLD, DAPK2, DCAF7, DCN, DDX28, DEDD, DMTF1, DNAJC3, DPH5, DUSP3, DUSP4, DUX1, E2F2, EBF2, EBP, ECEL1, EDEM1, EIF2B2, EIF5A2, EPOR, EWSR1, EXTL1, FAM131B, FAM50B,
FBXO5, FGF18, FKBP15, FUBP1, FZR1, GABRG2, GDF10, GDNF, GFER, GGNBP2, GUF1, GYPA, HMGCR, HMGCS1, IL15, INPP1, ITCH, ITGB4, KHDC4, LRFN4, LSR, MAPKAPK5, MELK, METRN, MRPS16,
MTCL1, NFE2L2, NUP188, OPLAH, PGAP4, PGRMC1, PIN1, PPIL2, PPP2R5D, PSME3IP1, PTGER3, PYGL, RAB4A, RAD9A, RASGRF1, RRP12, SATB2, SMARCA4, SMIM7, TFDP1, TMEM109, TRAPPC11, ZNF813
